Organism: Homo sapiens
Source: Enrichr library LINCS L1000 Chem Pert
Set type: genes differentially expressed after treatment with a drug or compound
Resource: https://clue.io/

Up-regulated or higher (67):
- AASS (aminoadipate-semialdehyde synthase)
- ADAR (adenosine deaminase RNA specific)
- ADD3 (adducin 3)
- ADH5 (alcohol dehydrogenase 5 (class III), chi polypeptide)
- ADM (adrenomedullin)
- AHR (aryl hydrocarbon receptor)
- APEH (acylaminoacyl-peptide hydrolase)
- APOB (apolipoprotein B)
- APOE (apolipoprotein E)
- ARHGEF15 (Rho guanine nucleotide exchange factor 15)
- ARHGEF18 (Rho/Rac guanine nucleotide exchange factor 18)
- ARHGEF3 (Rho guanine nucleotide exchange factor 3)
- ASRGL1 (asparaginase and isoaspartyl peptidase 1)
- ATXN2L (ataxin 2 like)
- AVIL (advillin)
- C5 (complement C5)
- CALM1 (calmodulin 1)
- CAPN10 (calpain 10)
- CAST (calpastatin)
- CCDC106 (coiled-coil domain containing 106)
- CCDC144A (coiled-coil domain containing 144A)
- CCL18 (C-C motif chemokine ligand 18)
- CCL19 (C-C motif chemokine ligand 19)
- CCL25 (C-C motif chemokine ligand 25)
- CCR9 (C-C motif chemokine receptor 9)
- CDC25B (cell division cycle 25B)
- CDC40 (cell division cycle 40)
- CDH3 (cadherin 3)
- CDHR1 (cadherin related family member 1)
- CEP85 (centrosomal protein 85)
- CGGBP1 (CGG triplet repeat binding protein 1)
- CHN2 (chimerin 2)
- CLDN7 (claudin 7)
- CLN8 (CLN8 transmembrane ER and ERGIC protein)
- DDX18 (DEAD-box helicase 18)
- DNASE1L2 (deoxyribonuclease 1 like 2)
- DUSP22 (dual specificity phosphatase 22)
- DUSP7 (dual specificity phosphatase 7)
- EMSY (EMSY transcriptional repressor, BRCA2 interacting)
- ERAP1 (endoplasmic reticulum aminopeptidase 1)
- ERGIC3 (ERGIC and golgi 3)
- ERLIN1 (ER lipid raft associated 1)
- FAM149B1 (family with sequence similarity 149 member B1)
- FSTL3 (follistatin like 3)
- GOSR1 (golgi SNAP receptor complex member 1)
- HLF (HLF transcription factor, PAR bZIP family member)
- INTS3 (integrator complex subunit 3)
- KIAA0753 (KIAA0753)
- LAMB4 (laminin subunit beta 4)
- NOX5 (NADPH oxidase 5)
- NPHP4 (nephrocystin 4)
- PCLAF (PCNA clamp associated factor)
- PLS1 (plastin 1)
- PMM2 (phosphomannomutase 2)
- POP4 (POP4 ribonuclease P/MRP subunit)
- RAD50 (RAD50 double strand break repair protein)
- RAP1GAP (RAP1 GTPase activating protein)
- RUSF1 (RUS family member 1)
- SMC1A (structural maintenance of chromosomes 1A)
- SPAG7 (sperm associated antigen 7)
- ST8SIA3 (ST8 alpha-N-acetyl-neuraminide alpha-2,8-sialyltransferase 3)
- TAF1A (TATA-box binding protein associated factor, RNA polymerase I subunit A)
- TATDN2 (TatD DNase domain containing 2)
- TFDP2 (transcription factor Dp-2)
- TMEM267 (transmembrane protein 267)
- TPI1 (triosephosphate isomerase 1)
- VAV3 (vav guanine nucleotide exchange factor 3)

Down-regulated or lower (26):
AGER, ALDH4A1, AP1S1, AP1S2, APOA1, ASAP3, ATXN1, B4GALT7, BLZF1, CACNA1I, CCND3, CD1B, CDC14A, CR2, DDB2, GRM5, LAMB4, NTRK2, NUP133, P2RY14, P2RY2, PLCB3, PRKACA, SLC26A1, TMT1A,
USP7

Set: CPC006 HT29 24H-ingenol 3, 20-dibenzoate-10.0
